Organism: Mus musculus
Source: KnockTF
Method: differential expression after knockdown or knockout of a transcription factor or cofactor; direction is not given

Most changed genes, in the source's order (500):
Ms4a1, Cd72, Cd19, Myl10, Hck, Fcrla, Tmprss3, Btla, Bex6, Ffar2, Cpm, Siglecg, Klf2, Gpr155, Cd2, 4930426D05Rik, Xist, Scd1, Flt3, Afap1l1, Hvcn1, Ppp1r3b, Cd74, Klhl14, Emb,
Enpep, Ctla2a, Gpr25, Sertad4, Dlx1, Ppm1e, Egfl6, Ifitm1, Polm, Bfsp2, Blvrb, Thbd, Ctla2b, Pik3r6, Apobec1, H2-Eb1, Nuak1, Gimap4, Spib, Atp1b1, Myzap, Atp8b4, Sbspon, Ifi30, Rgs8,
Sh2d5, Cass4, 9030619P08Rik, Ifitm3, Cd83, Ehd3, Cplx2, Slfn2, Il18rap, Rnase4, Dkkl1, Slc25a1, Adcy6, H2-Aa, Cnr2, Cd22, Il18r1, Fmnl2, Tmem119, Gimap7, Tpst1, Slamf9, Eaf2, Mylip, Ebi3,
Bank1, Tmem176b, Mybpc2, H2-Ab1, Neurl3, Otub2, Tbxa2r, Slamf7, Cd38, Spns2, Ephx1, Cd27, Zfp354b, Neil1, Uchl1, Srpk3, Cdkn2d, Serpinb6b, Pfn2, Ifitm2, Cd96, Cd40, Egfl7, Ydjc, 5730488B01Rik,
Fcgr2b, Tifab, Rsph1, Frmd6, Id3, Cdc25b, Lmo4, Plch1, Sytl1, Ang, Slamf6, Prkch, Cd55, Mgst1, Amz1, Lgals3bp, Smyd2, Poll, Rnase6, Rab19, Adam19, Ddx3y, Btg1, E2f2, Lgr5,
Shisa2, Ltk, Nfkbid, Pglyrp2, Ociad2, Mn1, Serinc5, Tmem163, Bok, Tspan4, Dctd, Vpreb3, Cst7, Rrm2b, Mpeg1, Tmem176a, Pcdh11x, Gria3, Anks1, Zc3hav1l, Tnfrsf13c, Ublcp1, Gbp7, Zfp704, Myo1f,
Klrd1, Ikzf3, Neat1, Impdh1, Slc5a9, Bach2, Tjp1, Lynx1, Dhrs3, Fyb1, Tnk2, Efhd1, Gsto1, Ppm1h, Frmd4b, Ptger2, Nedd9, Ms4a6b, Gabarapl1, Man2a1, Slc36a4, Cep170b, Agpat2, Ly6a, Cish,
Kcng1, Gh, Fxyd5, Celsr1, Mgat4b, Sit1, Macrod1, Cd79a, Pck2, Hdac5, Bmyc, Fnip2, Reno1, Tmem71, Zfp821, Apobr, Sema3g, Cyp2j9, Bmal1, Ralgps2, Reln, Iqgap2, Emid1, Stat4, Prm1,
Kdm1b, Frmd4a, Arrb1, Kcnn4, Ptpre, 6330407A03Rik, Zfp783, Entrep3, Trim13, 2010204K13Rik, Akr1c13, Tlr1, Dtx4, Sirt3, Osbpl5, Irf4, Fads3, Bend5, Alox5ap, P2ry13, Myc, Osbpl1a, 2310022B05Rik, Ubl5, Sipa1l2,
H2-Ob, B3gnt8, Emp1, Coro2a, Edem3, Serpinb9d, Cfp, Btg2, Parp12, Eng, Prss16, Npc1, Nmrk1, Fam169b, Sorcs2, Grn, Foxred2, Uaca, Bcl3, Nlrx1, Tmbim1, Edaradd, Lmo2, Cul7, Cln6,
Sell, Dtx1, Itpr1, Dntt, Glcci1, Klk8, Il31ra, Rgcc, Fbxl12, F13a1, Ifi27l2a, Gbp8, Egr1, Ikbke, Lat, Ctbp2, Il18, Hs6st1, Pim2, Spryd7, Gpr174, Ccdc88b, Fgd5, Mylk, Plxdc1,
Snx8, Pld3, Bkgd, Gpd1l, Fcrl1, Eif2s3y, Lax1, Rhox4b, Hemgn, Stx7, Ptprj, Gsn, Bag2, Tbc1d2b, Polr1b, Lpxn, Pdk1, Gpsm2, Slc1a5, Armcx4, Ccnd1, Parp16, Map3k5, Sigirr, Slc7a5,
Vkorc1, Gk5, Eps8, Slc39a11, Ctsg, Pus7, Tcp11l2, Lrrc10b, AI661453, Ca2, Lyz2, Prep, Rhoq, Tnfsf11, Fcer1g, Etv6, AW209491, Trem1, Dnmt3b, Golm1, St6galnac6, Tmem205, Swap70, Immp2l, Sbk1,
Fam174b, Rgl1, Ehd4, Egln3, Cyba, Zbtb4, Echdc1, Tmem41a, 2900026A02Rik, Fgd2, Lgmn, Sh3bp1, Ifi44, Chchd10, Tmem132e, Kif17, Lig4, Bltp3a, Sh3yl1, Ctsh, Csf2rb2, Dnajc7, Pafah1b3, Cnp, Fads2,
Sertad1, Glrp1, Rnase10, Tiparp, Mlkl, Slc9a7, Dleu7, Arhgef5, Sqle, Gfod1, Mtss1, Mllt3, F5, Evpl, Trib2, C1galt1, Focad, Igf2bp3, Pxk, Ptgr1, Abi2, Ccdc122, Abhd14b, Ptpn22, Ifngr1,
Csrp2, Nkg7, Cdkn3, Srm, Snx2, Htra3, S100a8, Crtap, Pla2g4a, Micall2, Sdc4, Col5a3, Mfsd12, Trmt61a, Csgalnact2, Ell2, Nfe2, Relb, St6galnac4, Abcc1, Slc25a45, Ngp, S100a6, Fgd6, Bcar3,
Parp1, Bst1, Tirap, Cytip, Ipo4, Grb7, Mdfic, Coq7, Arhgap24, Lrrc8c, Scn4b, Cd44, Cyp2j6, D630039A03Rik, Impa2, Fasn, Gbp2, Myadm, Abcb4, Thsd1, Abcc4, Paox, 9930012K11Rik, Spry1, Glipr2,
Acyp2, Egr3, Slc12a3, Pik3ap1, Gimap6, Spint2, Igfbp4, Slc27a2, Dhcr24, Samhd1, Cerk, Dnajb14, Plekha2, Gimap9, H3f3b, Tubb2b, Khk, Dnph1, Med22, Lipt2, Clec4f, S100a9, S100a4, Stx11, Msrb2,
Ccng2, Nefh, Rangrf, Cpa3, Atic, Rasgrp1, Ifih1, Nme4, Ptpmt1, Gaa, Cacna1e, Unc119, Actr3b, Dok3, Lgals3, Xpc, Gbp6, Asb2, Sh2d2a, Pnp, Prdm5, Lipc, Fam53b, Trim11, Ccnd2,
S1pr1, H2-DMb2, Vash2, Sytl2, Milr1, Tsc22d1, Gpcpd1, Snx25, Ncf1, Phlpp1, Fes, Rhob, Gprin3, Padi2, Sdhaf2, Snhg4, Rrp1b, 2810001G20Rik, Polr1g, Specc1, Erg, Stard10, Zbtb42, Irs1, Zdhhc23

Perturbed factor: Pax5 (DataSet_11_100)
